Organism: Homo sapiens
Source: Harmonizome dataset Tahoe Therapeutics Tahoe 100M Perturbation Atlas
Set type: drug perturbation
Association: gene-drug perturbation associations by differential expression of gene following drug perturbation
Measurement: gene expression by RNA-seq

Increased expression (100):
- POTEF (POTE ankyrin domain family member F)
- ITGA2 (integrin subunit alpha 2)
- GAPDH (glyceraldehyde-3-phosphate dehydrogenase)
- NDRG1 (N-myc downstream regulated 1)
- PABPC1 (poly(A) binding protein cytoplasmic 1)
- FTH1 (ferritin heavy chain 1)
- FTL (ferritin light chain)
- RPS6 (ribosomal protein S6)
- RPS23 (ribosomal protein S23)
- IFI27 (interferon alpha inducible protein 27)
- DTNA (dystrobrevin alpha)
- GOLGA4 (golgin A4)
- ZFP36L1 (ZFP36 like 1 zinc finger CCCH-type)
- RPS8 (ribosomal protein S8)
- GBE1 (1,4-alpha-glucan branching enzyme 1)
- TPM3 (tropomyosin 3)
- P4HA1 (prolyl 4-hydroxylase subunit alpha 1)
- APLP2 (amyloid beta precursor like protein 2)
- FBXO32 (F-box protein 32)
- RPS13 (ribosomal protein S13)
- EIF1 (eukaryotic translation initiation factor 1)
- MSN (moesin)
- VEGFA (vascular endothelial growth factor A)
- RPL17-C18orf32 (RPL17-C18orf32 readthrough)
- RPS12 (ribosomal protein S12)
- RPL9 (ribosomal protein L9)
- NPM1 (nucleophosmin 1)
- MAP1B (microtubule associated protein 1B)
- RPL8 (ribosomal protein L8)
- RPS3 (ribosomal protein S3)
- KTN1 (kinectin 1)
- FNDC3B (fibronectin type III domain containing 3B)
- P4HB (prolyl 4-hydroxylase subunit beta)
- PRRC2C (proline rich coiled-coil 2C)
- IGFBP3 (insulin like growth factor binding protein 3)
- HMGA1 (high mobility group AT-hook 1)
- PPIA (peptidylprolyl isomerase A)
- RPL32 (ribosomal protein L32)
- RPL7 (ribosomal protein L7)
- RPS14 (ribosomal protein S14)
- RPLP2 (ribosomal protein lateral stalk subunit P2)
- RPS17 (ribosomal protein S17)
- UPP1 (uridine phosphorylase 1)
- MBOAT2 (membrane bound glycerophospholipid O-acyltransferase 2)
- HSP90AA1 (heat shock protein 90 alpha family class A member 1)
- RCOR1 (REST corepressor 1)
- CDCP1 (CUB domain containing protein 1)
- S100A9 (S100 calcium binding protein A9)
- VIM (vimentin)
- HSP90AB1 (heat shock protein 90 alpha family class B member 1)
- RPS19 (ribosomal protein S19)
- DSPP (dentin sialophosphoprotein)
- RPS29 (ribosomal protein S29)
- UBE2H (ubiquitin conjugating enzyme E2 H)
- AKAP13 (A-kinase anchoring protein 13)
- MT2A (metallothionein 2A)
- GRB10 (growth factor receptor bound protein 10)
- RPS2 (ribosomal protein S2)
- SETD5 (SET domain containing 5)
- RAB11FIP1 (RAB11 family interacting protein 1)
- HNRNPDL (heterogeneous nuclear ribonucleoprotein D like)
- ELL2 (elongation factor for RNA polymerase II 2)
- RPL37A (ribosomal protein L37a)
- RPL11 (ribosomal protein L11)
- FHIP1A (FHF complex subunit HOOK interacting protein 1A)
- CALM2 (calmodulin 2)
- SFTPA2 (surfactant protein A2)
- GOLGB1 (golgin B1)
- CSNK1A1 (casein kinase 1 alpha 1)
- PDIA3 (protein disulfide isomerase family A member 3)
- ERBIN (erbb2 interacting protein)
- RPL21 (ribosomal protein L21)
- SLMAP (sarcolemma associated protein)
- UBA6 (ubiquitin like modifier activating enzyme 6)
- RPS27 (ribosomal protein S27)
- FLNB (filamin B)
- UBC (ubiquitin C)
- HNRNPC (heterogeneous nuclear ribonucleoprotein C)
- IFI6 (interferon alpha inducible protein 6)
- TMEM165 (transmembrane protein 165)
- RPL12 (ribosomal protein L12)
- GFPT1 (glutamine--fructose-6-phosphate transaminase 1)
- AKAP9 (A-kinase anchoring protein 9)
- RPL5 (ribosomal protein L5)
- MCL1 (MCL1 apoptosis regulator, BCL2 family member)
- TOP2A (DNA topoisomerase II alpha)
- TPM4 (tropomyosin 4)
- RPL28 (ribosomal protein L28)
- ITCH (itchy E3 ubiquitin protein ligase)
- LPP (LIM domain containing preferred translocation partner in lipoma)
- BBX (BBX high mobility group box domain containing)
- EEF1G (eukaryotic translation elongation factor 1 gamma)
- JUP (junction plakoglobin)
- RPS10 (ribosomal protein S10)
- ACTG1 (actin gamma 1)
- DNAJC5 (DnaJ heat shock protein family (Hsp40) member C5)
- CENPF (centromere protein F)
- SNX6 (sorting nexin 6)
- RPS25 (ribosomal protein S25)
- RAI14 (retinoic acid induced 14)

Decreased expression (100):
HSPA5 FN1 LOC112694756 LMO7 RAD21 ERO1A TM4SF1 TMSB10 SDC4 ATP1B1 HMGB2 PTMA PLEC MARCHF6 APP SCD KDM3A SLC38A1 ARF1 ASPH RHEB CAVIN1 MYH9 RPL4 HNRNPA2B1
TPT1 TMSB4X LAMC2 BHLHE40 GNAS H1-0 KRT19 CALR TMEM263 G3BP2 ANXA2 HDLBP HLA-E PGK1 ICAM1 CRABP2 EPCAM HSP90B1 HSPA8 UGDH LDHA HSPA1B IFI16 HNRNPD DDX3X
CDC50A S100A6 NCOA7 USP3 BZW1 RRBP1 SLC25A36 IFRD1 IRF6 RPS24 GADD45A CCND1 GARS1 PLAU HNRNPU CYRIB NFKBIZ PJA2 RAB1B KRT18 EMP1 SMG7 TSC22D2 SOD2 NAMPT
P4HA2 DDX5 HILPDA ADAM9 RRAS2 CAV1 TFRC PMAIP1 CD55 RPL6 YBX3 FDFT1 KLF6 SSBP2 AHNAK2 ITGB1 LMNA INPP5F EIF4A1 SAMD4A MORF4L1 AGO2 DHX15 CD2AP HLA-C

Set: Nimesulide_NCI-H2347
Nimesulide perturbation in NCI-H2347 cell line (Tahoe Therapeutics)
